Organism: Homo sapiens
Source: Enrichr library LINCS L1000 Chem Pert
Set type: genes differentially expressed after treatment with a drug or compound
Resource: https://clue.io/

Up-regulated or higher (139):
- ELK1 (ETS transcription factor ELK1)
- BAX (BCL2 associated X, apoptosis regulator)
- PLPBP (pyridoxal phosphate binding protein)
- C1orf35 (chromosome 1 open reading frame 35)
- MAP3K4 (mitogen-activated protein kinase kinase kinase 4)
- NAXD (NAD(P)HX dehydratase)
- C11orf71 (chromosome 11 open reading frame 71)
- CD2BP2 (CD2 cytoplasmic tail binding protein 2)
- CREBL2 (cAMP responsive element binding protein like 2)
- KCNQ1 (potassium voltage-gated channel subfamily Q member 1)
- ATF4 (activating transcription factor 4)
- COL6A3 (collagen type VI alpha 3 chain)
- DNASE1L3 (deoxyribonuclease 1L3)
- NSG2 (neuronal vesicle trafficking associated 2)
- HSPH1 (heat shock protein family H (Hsp110) member 1)
- GZMK (granzyme K)
- RADX (RPA1 related single stranded DNA binding protein, X-linked)
- CD200 (CD200 molecule)
- CAPN9 (calpain 9)
- APBA1 (amyloid beta precursor protein binding family A member 1)
- ZNF586 (zinc finger protein 586)
- CA5BP1 (carbonic anhydrase 5B pseudogene 1)
- APOC4 (apolipoprotein C4)
- IFNGR1 (interferon gamma receptor 1)
- IKBKB (inhibitor of nuclear factor kappa B kinase subunit beta)
- GTF2H3 (general transcription factor IIH subunit 3)
- GDF10 (growth differentiation factor 10)
- COPE (coat protein complex I subunit epsilon)
- TAF9B (TATA-box binding protein associated factor 9b)
- ALAD (aminolevulinate dehydratase)
- BAP1 (BRCA1 associated deubiquitinase 1)
- NOTCH1 (notch receptor 1)
- CEP68 (centrosomal protein 68)
- NR0B1 (nuclear receptor subfamily 0 group B member 1)
- URI1 (URI1 prefoldin like chaperone)
- ATP6V0E1 (ATPase H+ transporting V0 subunit e1)
- ZC3H7B (zinc finger CCCH-type containing 7B)
- CCDC144A (coiled-coil domain containing 144A)
- ATXN2L (ataxin 2 like)
- CCDC59 (coiled-coil domain containing 59)
- VWA7 (von Willebrand factor A domain containing 7)
- DAPK1 (death associated protein kinase 1)
- CRISP1 (cysteine rich secretory protein 1)
- KIT (KIT proto-oncogene, receptor tyrosine kinase)
- EPHA3 (EPH receptor A3)
- C3orf36 (chromosome 3 putative open reading frame 36)
- CD1B (CD1b molecule)
- EPOR (erythropoietin receptor)
- AIRIM (AFG2 interacting ribosome maturation factor)
- ENSA (endosulfine alpha)
- PRCP (prolylcarboxypeptidase)
- CRH (corticotropin releasing hormone)
- GNAQ (G protein subunit alpha q)
- CCNA1 (cyclin A1)
- DCTD (dCMP deaminase)
- MPIG6B (megakaryocyte and platelet inhibitory receptor G6b)
- ANKRA2 (ankyrin repeat family A member 2)
- ZNF451 (zinc finger protein 451)
- CEP72 (centrosomal protein 72)
- FGF8 (fibroblast growth factor 8)
- CPN2 (carboxypeptidase N subunit 2)
- STK10 (serine/threonine kinase 10)
- PTBP2 (polypyrimidine tract binding protein 2)
- AKAP10 (A-kinase anchoring protein 10)
- COCH (cochlin)
- DICER1 (dicer 1, ribonuclease III)
- TEF (TEF transcription factor, PAR bZIP family member)
- GHR (growth hormone receptor)
- GNAI2 (G protein subunit alpha i2)
- ITGA8 (integrin subunit alpha 8)
- CAT (catalase)
- PLS1 (plastin 1)
- AKAP1 (A-kinase anchoring protein 1)
- ACOX3 (acyl-CoA oxidase 3, pristanoyl)
- DDX42 (DEAD-box helicase 42)
- ARHGAP28 (Rho GTPase activating protein 28)
- MACROH2A1 (macroH2A.1 histone)
- TRANK1 (tetratricopeptide repeat and ankyrin repeat containing 1)
- MIA2 (MIA SH3 domain ER export factor 2)
- CA12 (carbonic anhydrase 12)
- CTSS (cathepsin S)
- GADD45A (growth arrest and DNA damage inducible alpha)
- ADH5 (alcohol dehydrogenase 5 (class III), chi polypeptide)
- MELK (maternal embryonic leucine zipper kinase)
- TRIM2 (tripartite motif containing 2)
- DST (dystonin)
- CLDN15 (claudin 15)
- AKR1C3 (aldo-keto reductase family 1 member C3)
- PROS1 (protein S)
- ALAS1 (5'-aminolevulinate synthase 1)
- HMOX2 (heme oxygenase 2)
- DSG2 (desmoglein 2)
- ARPP19 (cAMP regulated phosphoprotein 19)
- FOXC2 (forkhead box C2)
- C9ORF38
- GAP43 (growth associated protein 43)
- TJP1 (tight junction protein 1)
- CPNE6 (copine 6)
- ETV2 (ETS variant transcription factor 2)
- DNMT3L (DNA methyltransferase 3 like)
- CCT8 (chaperonin containing TCP1 subunit 8)
- COL18A1 (collagen type XVIII alpha 1 chain)
- ISOC1 (isochorismatase domain containing 1)
- ARIH1 (ariadne RBR E3 ubiquitin protein ligase 1)
- H2AX (H2A.X variant histone)
- CDC5L (cell division cycle 5 like)
- SIRT3 (sirtuin 3)
- GBE1 (1,4-alpha-glucan branching enzyme 1)
- CDC20 (cell division cycle 20)
- ALDH1B1 (aldehyde dehydrogenase 1 family member B1)
- CTBP1 (C-terminal binding protein 1)
- ANGPTL4 (angiopoietin like 4)
- NQO1 (NAD(P)H quinone dehydrogenase 1)
- ALMS1 (ALMS1 centrosome and basal body associated protein)
- CCNA2 (cyclin A2)
- ACAT2 (acetyl-CoA acetyltransferase 2)
- AKR1C2 (aldo-keto reductase family 1 member C2)
- NPY (neuropeptide Y)
- APOE (apolipoprotein E)
- CDO1 (cysteine dioxygenase type 1)
- CD3E (CD3 epsilon subunit of T-cell receptor complex)
- TIMELESS (timeless circadian regulator)
- ACOX1 (acyl-CoA oxidase 1)
- VCAM1 (vascular cell adhesion molecule 1)
- IDH3B (isocitrate dehydrogenase (NAD(+)) 3 non-catalytic subunit beta)
- CASQ2 (calsequestrin 2)
- FOXN3 (forkhead box N3)
- POGLUT2 (protein O-glucosyltransferase 2)
- CLEC16A (C-type lectin domain containing 16A)
- ANGPTL2 (angiopoietin like 2)
- NABP1 (nucleic acid binding protein 1)
- HERC6 (HECT and RLD domain containing E3 ubiquitin protein ligase family member 6)
- FAM182B (family with sequence similarity 182 member B)
- BNIP3 (BCL2 interacting protein 3)
- E2F3 (E2F transcription factor 3)
- CLU (clusterin)
- EDA (ectodysplasin A)
- DNAH3 (dynein axonemal heavy chain 3)
- HSPA1L (heat shock protein family A (Hsp70) member 1 like)

Down-regulated or lower (115):
- AASDHPPT (aminoadipate-semialdehyde dehydrogenase-phosphopantetheinyl transferase)
- ABCF1 (ATP binding cassette subfamily F member 1)
- ACTR5 (actin related protein 5)
- ADCY1 (adenylate cyclase 1)
- AKR1C1 (aldo-keto reductase family 1 member C1)
- AKTIP (AKT interacting protein)
- ALMS1 (ALMS1 centrosome and basal body associated protein)
- ALX3 (ALX homeobox 3)
- AP3D1 (adaptor related protein complex 3 subunit delta 1)
- APC2 (APC regulator of Wnt signaling pathway 2)
- ARHGAP25 (Rho GTPase activating protein 25)
- ARSJ (arylsulfatase family member J)
- ASGR1 (asialoglycoprotein receptor 1)
- ASMT (acetylserotonin O-methyltransferase)
- ATP2C1 (ATPase secretory pathway Ca2+ transporting 1)
- AURKA (aurora kinase A)
- BBS7 (Bardet-Biedl syndrome 7)
- BECN1 (beclin 1)
- BMP4 (bone morphogenetic protein 4)
- C2CD2 (C2 calcium dependent domain containing 2)
- CADM4 (cell adhesion molecule 4)
- CALML5 (calmodulin like 5)
- CALY (calcyon neuron specific vesicular protein)
- CAMK2B (calcium/calmodulin dependent protein kinase II beta)
- CASP3 (caspase 3)
- CBS (cystathionine beta-synthase)
- CCDC88A (coiled-coil and HOOK domain protein 88A)
- CD6 (CD6 molecule)
- CDC27 (cell division cycle 27)
- CDK5RAP3 (CDK5 regulatory subunit associated protein 3)
- CDKN1C (cyclin dependent kinase inhibitor 1C)
- CDX1 (caudal type homeobox 1)
- CEP43 (centrosomal protein 43)
- CEP57 (centrosomal protein 57)
- CISD1 (CDGSH iron sulfur domain 1)
- CMKLR1 (chemerin chemokine-like receptor 1)
- CRIM1 (cysteine rich transmembrane BMP regulator 1)
- CROCC (ciliary rootlet coiled-coil, rootletin)
- CTNND1 (catenin delta 1)
- CTRB2 (chymotrypsinogen B2)
- CTRL (chymotrypsin like)
- DAXX (death domain associated protein)
- DCAF8 (DDB1 and CUL4 associated factor 8)
- DDAH2 (DDAH family member 2, ADMA-independent)
- DDX3X (DEAD-box helicase 3 X-linked)
- DEGS1 (delta 4-desaturase, sphingolipid 1)
- DKK3 (dickkopf Wnt signaling pathway inhibitor 3)
- DPF2 (double PHD fingers 2)
- DPH5 (diphthamide biosynthesis 5)
- DTNA (dystrobrevin alpha)
- EIF2B1 (eukaryotic translation initiation factor 2B subunit alpha)
- ELAVL1 (ELAV like RNA binding protein 1)
- EPHA3 (EPH receptor A3)
- EXOSC4 (exosome component 4)
- FAM149B1 (family with sequence similarity 149 member B1)
- FAM153A (family with sequence similarity 153 member A)
- FAM32A (family with sequence similarity 32 member A)
- FBXO28 (F-box protein 28)
- FHL1 (four and a half LIM domains 1)
- FKBP1A (FKBP prolyl isomerase 1A)
- FXYD7 (FXYD domain containing ion transport regulator 7)
- GABRA4 (gamma-aminobutyric acid type A receptor subunit alpha4)
- GAL (galanin and GMAP prepropeptide)
- GAP43 (growth associated protein 43)
- GAPDH (glyceraldehyde-3-phosphate dehydrogenase)
- GBX1 (gastrulation brain homeobox 1)
- GHITM (growth hormone inducible transmembrane protein)
- GOLPH3 (golgi phosphoprotein 3)
- GTF2H5 (general transcription factor IIH subunit 5)
- GUF1 (GTP binding elongation factor GUF1)
- H2AC8 (H2A clustered histone 8)
- H3C8 (H3 clustered histone 8)
- HAO1 (hydroxyacid oxidase 1)
- HAVCR1 (hepatitis A virus cellular receptor 1)
- HFE (homeostatic iron regulator)
- HILPDA (hypoxia inducible lipid droplet associated)
- HR44
- IFNA2 (interferon alpha 2)
- IL16 (interleukin 16)
- ITGBL1 (integrin subunit beta like 1)
- JADE2 (jade family PHD finger 2)
- JMJD6 (jumonji domain containing 6, arginine demethylase and lysine hydroxylase)
- KHDC4 (KH domain containing 4, pre-mRNA splicing factor)
- KRT4 (keratin 4)
- LILRB3 (leukocyte immunoglobulin like receptor B3)
- LPGAT1 (lysophosphatidylglycerol acyltransferase 1)
- METRN (meteorin, glial cell differentiation regulator)
- MNAT1 (MNAT1 component of CDK activating kinase)
- MST1R (macrophage stimulating 1 receptor)
- MYBL2 (MYB proto-oncogene like 2)
- MYO1F (myosin IF)
- NIPSNAP1 (nipsnap homolog 1)
- NPRL2 (NPR2 like, GATOR1 complex subunit)
- NUSAP1 (nucleolar and spindle associated protein 1)
- PCM1 (pericentriolar material 1)
- PPM1H (protein phosphatase, Mg2+/Mn2+ dependent 1H)
- PRDM13 (PR/SET domain 13)
- PRR15L (proline rich 15 like)
- PSMD10 (proteasome 26S subunit, non-ATPase 10)
- RBM48 (RNA binding motif protein 48)
- RFX5 (regulatory factor X5)
- RPN1 (ribophorin I)
- SH3BP5 (SH3 domain binding protein 5)
- SLC25A46 (solute carrier family 25 member 46)
- SMNDC1 (survival motor neuron domain containing 1)
- STAT5B (signal transducer and activator of transcription 5B)
- TCERG1 (transcription elongation regulator 1)
- TMCO1 (transmembrane and coiled-coil domains 1)
- TNPO2 (transportin 2)
- TSPAN3 (tetraspanin 3)
- TUBB6 (tubulin beta 6 class V)
- UBE2L6 (ubiquitin conjugating enzyme E2 L6)
- UBE3C (ubiquitin protein ligase E3C)
- VCAN (versican)
- ZNF232 (zinc finger protein 232)

Gene set: CPC012 HT29 6H-s1030-10.0
